CPC020 VCAP 24H-dapsone-10.0
Homo sapiens, Enrichr library LINCS L1000 Chem Pert

Set type: genes differentially expressed after treatment with a drug or compound
Resource: https://clue.io/

Up-regulated or higher (16):
MACF1, KAT7, SNHG20, PRY, IL16, FKBP1A, MBNL1, BAZ2A, ADRA1A, IGHM, FAM234B, ARHGEF10, ITGA2, KHDRBS3, LDB3, KAZN

Down-regulated or lower (14):
- BMP10 (bone morphogenetic protein 10)
- BMP2K (BMP2 inducible kinase)
- CYP51A1 (cytochrome P450 family 51 subfamily A member 1)
- ARPP19 (cAMP regulated phosphoprotein 19)
- ATAD2 (ATPase family AAA domain containing 2)
- MNAT1 (MNAT1 component of CDK activating kinase)
- AKR1C1 (aldo-keto reductase family 1 member C1)
- OXA1L (OXA1L mitochondrial inner membrane insertase)
- C1orf35 (chromosome 1 open reading frame 35)
- RBM15B (RNA binding motif protein 15B)
- APBA1 (amyloid beta precursor protein binding family A member 1)
- BLCAP (BLCAP apoptosis inducing factor)
- CLDN15 (claudin 15)
- BAX (BCL2 associated X, apoptosis regulator)
